Set: BRD-K32173944
Species: Homo sapiens
Database: Harmonizome dataset LINCS L1000 CMAP Chemical Perturbation Consensus Signatures
Set type: small molecule perturbation
Association: gene-small molecule associations by differential expression of gene following small molecule perturbation
Measurement: gene expression by L1000 assay

Increased expression (45):
- RARS2 (arginyl-tRNA synthetase 2, mitochondrial)
- TAS2R10 (taste 2 receptor member 10)
- ZDHHC6 (zDHHC palmitoyltransferase 6)
- SPATA6L (spermatogenesis associated 6 like)
- ZNF814 (zinc finger protein 814)
- CLC (Charcot-Leyden crystal galectin)
- LAX1 (lymphocyte transmembrane adaptor 1)
- ID4 (inhibitor of DNA binding 4)
- ERG (ETS transcription factor ERG)
- RALBP1 (ralA binding protein 1)
- POLR1HASP (POLR1H antisense, pseudogene)
- LRBA (LPS responsive beige-like anchor protein)
- METTL2B (methyltransferase 2B, tRNA N3-cytidine)
- CEP43 (centrosomal protein 43)
- NQO2 (N-ribosyldihydronicotinamide:quinone dehydrogenase 2)
- POLR3D (RNA polymerase III subunit D)
- DAXX (death domain associated protein)
- TPM2 (tropomyosin 2)
- DIS3 (DIS3 exosome endoribonuclease and 3'-5' exoribonuclease)
- IFNA16 (interferon alpha 16)
- PADI4 (peptidyl arginine deiminase 4)
- DCAF10 (DDB1 and CUL4 associated factor 10)
- FBXO11 (F-box protein 11)
- KLHL9 (kelch like family member 9)
- SLC27A3 (solute carrier family 27 member 3)
- TRMT44 (tRNA methyltransferase 44 homolog)
- SCN1A (sodium voltage-gated channel alpha subunit 1)
- RUBCNL (rubicon like autophagy enhancer)
- CPLANE1 (ciliogenesis and planar polarity effector complex subunit 1)
- MSH4 (mutS homolog 4)
- CYFIP2 (cytoplasmic FMR1 interacting protein 2)
- S100PBP (S100P binding protein)
- TGFB3 (transforming growth factor beta 3)
- HNF4G (hepatocyte nuclear factor 4 gamma)
- IFNA7 (interferon alpha 7)
- KIF3B (kinesin family member 3B)
- CBLN1 (cerebellin 1 precursor)
- ZNF7 (zinc finger protein 7)
- DYM (dymeclin)
- STEAP4 (STEAP4 metalloreductase)
- L3MBTL1 (L3MBTL histone methyl-lysine binding protein 1)
- SEL1L3 (SEL1L family member 3)
- CD27 (CD27 molecule)
- ZNF236 (zinc finger protein 236)
- F2RL3 (F2R like thrombin or trypsin receptor 3)

Decreased expression (65):
- DRAP1 (DR1 associated protein 1)
- SYNGR3 (synaptogyrin 3)
- CEP15 (centrosomal protein 15)
- PCBD1 (pterin-4 alpha-carbinolamine dehydratase 1)
- NCAPD3 (non-SMC condensin II complex subunit D3)
- SSX3 (SSX family member 3)
- DPYD (dihydropyrimidine dehydrogenase)
- GULP1 (GULP PTB domain containing engulfment adaptor 1)
- GLRX2 (glutaredoxin 2)
- SPDEF (SAM pointed domain containing ETS transcription factor)
- SLC66A3 (solute carrier family 66 member 3)
- MAGEC1 (MAGE family member C1)
- ECEL1 (endothelin converting enzyme like 1)
- HGD (homogentisate 1,2-dioxygenase)
- SPANXD (SPANX family member D)
- TFAP2C (transcription factor AP-2 gamma)
- NPY (neuropeptide Y)
- ETV1 (ETS variant transcription factor 1)
- TLL2 (tolloid like 2)
- SOAT1 (sterol O-acyltransferase 1)
- CHRNA3 (cholinergic receptor nicotinic alpha 3 subunit)
- TPBG (trophoblast glycoprotein)
- FGFR2 (fibroblast growth factor receptor 2)
- CDC73 (cell division cycle 73)
- LCP1 (lymphocyte cytosolic protein 1)
- MITF (melanocyte inducing transcription factor)
- SST (somatostatin)
- ZNHIT6 (zinc finger HIT-type containing 6)
- GCHFR (GTP cyclohydrolase I feedback regulator)
- HEBP2 (heme binding protein 2)
- KDELR2 (KDEL endoplasmic reticulum protein retention receptor 2)
- DNTTIP2 (deoxynucleotidyltransferase terminal interacting protein 2)
- HBZ (hemoglobin subunit zeta)
- PAX8 (paired box 8)
- CSF2 (colony stimulating factor 2)
- NKAPD1 (NKAP domain containing 1)
- XAF1 (XIAP associated factor 1)
- FAM174B (family with sequence similarity 174 member B)
- VGF (VGF nerve growth factor inducible)
- PPP2R1B (protein phosphatase 2 scaffold subunit Abeta)
- NFRKB (nuclear factor related to kappaB binding protein)
- DPT (dermatopontin)
- GNMT (glycine N-methyltransferase)
- CDK3 (cyclin dependent kinase 3)
- ALS2CL (ALS2 C-terminal like)
- DUSP10 (dual specificity phosphatase 10)
- VCX2 (variable charge X-linked 2)
- CHEK1 (checkpoint kinase 1)
- CD40 (CD40 molecule)
- CHN1 (chimerin 1)
- MIS18BP1 (MIS18 binding protein 1)
- KIR2DS4 (killer cell immunoglobulin like receptor, two Ig domains and short cytoplasmic tail 4 (gene/pseudogene))
- LHX3 (LIM homeobox 3)
- SNAP29 (synaptosome associated protein 29)
- RLN1 (relaxin 1)
- PLEKHA6 (pleckstrin homology domain containing A6)
- PDE3B (phosphodiesterase 3B)
- INHA (inhibin subunit alpha)
- CADM3 (cell adhesion molecule 3)
- VWA7 (von Willebrand factor A domain containing 7)
- MMD (monocyte to macrophage differentiation associated)
- IKZF1 (IKAROS family zinc finger 1)
- TXNDC9 (thioredoxin domain containing 9)
- SRPRA (SRP receptor subunit alpha)
- CPAP (centrosome assembly and centriole elongation protein)
